Organism: Homo sapiens
Source: Enrichr library LINCS L1000 Chem Pert
Set type: genes differentially expressed after treatment with a drug or compound
Resource: https://clue.io/

Up-regulated or higher (108):
ADCY2, ADCYAP1, AKR1B1, AKR1C2, ALG8, ALMS1, ANP32A, APEH, APOF, ASRGL1, ATP2B1, ATP6V0E1, ATXN10, BCR, BTF3P11, BUB1, C5, CACNA2D3, CALM1, CAPG, CAV2, CAV3, CCKAR, CCL25, CCNA2,
CCR9, CDH3, CDHR1, CEP76, CFH, CFP, CNKSR1, COL1A1, COPS7A, CPD, CRBN, CREB1, CROCC, DAG1, DAPK1, DCAF10, DENND2D, DNMT3L, DOCK6, EDEM3, EI24, EMC7, ENDOU, EPOR, ERLIN1,
ESR2, ETV2, FAAP100, FDFT1, FNDC3B, FOXE1, FRS2, FSCN1, GATD3, GCFC2, GNAZ, GRID2, GTF2F1, HAUS5, HDAC5, HERC6, HK1, HS2ST1, HSD17B11, HTR5A, ITGA8, JUN, LINC03124, MNAT1, MRM2,
NABP1, NOX1, PACSIN3, PCK2, PHKB, PLXDC1, PLXNA1, PLXNB1, PMM2, PNLIPRP2, POLE2, PPARG, PPP2R5D, PRKAG2, PTK2B, RAP1GAP, RFPL2, RFX1, RHOV, RIPOR1, SDHAF3, SLC27A3, SLC30A10, SPPL2B, STXBP2,
SYK, SYNGR3, TBC1D1, THAP11, TIGAR, TRAPPC3, TRIM13, VWA7

Down-regulated or lower (258):
ATP2C1, TFDP1, GPX7, EGFR, DCAF13, ESRP2, FLJ11292, ADRB2, TIMM17B, PAFAH1B3, TMEM267, GDF2, CETP, GM2A, ATP5MJ, ACTB, LAGE3, FGFR3, AKR1C1, IKBKE, AKTIP, FGFR1, DEGS1, ADAM5, POP4,
KIR3DX1, ARHGAP26, GNAS, COL11A2, FRAT2, CEP68, APPBP2, ASGR1, TRAM2, FN3KRP, ANKLE2, AMH, EIF4EBP1, CACNG1, PPP1R13B, GFI1B, FAM215A, CEP85, BCL2, APRT, H2AC6, FUT2, HESX1, HMGCS1, BICC1,
AKAP8L, ADAMTS7, APOA1, WASF3, ACSL5, CALR, PSME2, C2CD2, COL4A6, ANKRD12, GML, HOXC4, ARSB, DDX27, MPP3, EIF5A, HIVEP2, HROB, DNPH1, ANXA3, LSR, TSLIG2, ALOX12, H2AC4, ATP6V1D,
ASNS, ELMO1, CNIH1, CD47, GABRG2, MTNR1B, GP9, ACOT13, CD68, ALDH6A1, RPN1, ARL3, CACYBP, LAMA3, ACTR5, PIGF, FRAT1, FOLH1, ARFGEF2, ATP6AP2, AMD1, DUSP7, PATJ, BACH1, API5,
AGGF1, CAPN9, CDC16, ADCY1, CLCNKB, ADGRA2, ANXA5, ARMC8, ACO2, CLDN9, DAXX, CHRNA4, BABAM2, DNAJC9, APC2, GTF2A1, EBF2, EPHB1, GMIP, ALAD, GNB3, COA1, ACTA1, ARHGEF10, FGF18,
DYNC1H1, IL1R1, ETV5, STAT5B, CAPNS1, DNAJC1, MBTPS1, IER3IP1, FERMT2, NTRK2, NENF, ADAMTS9, AHCYL2, FAM13A, ADCK2, DCAKD, ARAP3, FGFR2, DLX4, ANKRD2, H2AC8, DIDO1, C22orf46P, ACADL, CNTLN,
DPYD, GUCY1A2, ESRRA, NR4A3, CREBBP, ZC2HC1C, BMAL1, CACNG2, HPGDS, IL1B, ANKHD1, CLEC5A, CRISP3, BAD, SPAG7, CAPRIN1, FUBP1, ETF1, CDKL5, CYP2C9, XBP1, ALOX12B, EED, ARL1, MIA2,
PRKACA, H2BC5, BTN3A1, ATP8B4, CDC42EP3, CADM4, GARNL3, APP, MACF1, LRRC41, ATP9A, C7, FBXW4P1, BCAT1, ADGRB3, CASP7, CD55, GMNN, ASTN1, CD84, ENSA, PPWD1, CES3, AMBRA1, CLTC,
GAS7, CRK, CXCL1, ASB1, CSGALNACT2, CDHR5, GTPBP4, CCDC33, CALU, FLAD1, FXYD3, ADGRE3, GPATCH3, DBN1, HNRNPC, JMJD6, SACK1E, CYP2D6, CAPRIN2, CCDC40, HPCA, AP4S1, ITGB5, PNMT, RPL39L,
PTPRC, DNAAF1, ITIH4, ARHGDIB, OXCT1, KNOP1, NRP1, DOT1L, DPY19L2P2, CDH18, ASXL1, ALOX5, ZNF862, SATB1, CLU, CTRL, TSR3, PGRMC1, CNOT4, BCL6, ATXN2, APAF1, GMPR2, COX5B, CHD9,
ANAPC5, CHST3, ACOT7, COMT, APBB2, EID1, COL5A1, GK

Gene list: CPC004 HCC515 24H-bithionate sodium-10.0
